Bcl11a (DataSet_11_013)
Mus musculus, KnockTF

Method: differential expression after knockdown or knockout of a transcription factor or cofactor; direction is not given

Most changed genes, in the source's order (500):
Hba-x, Hbb-y, Hbb-bh1, Gng13, Zfp786, Grk1, AI606473, Cnga2, Gcgr, Epn3, Vmn1r43, Higd1b, Sox14, Wnk4, Hmgb4, Tpsg1, Ushbp1, 1700029F12Rik, A630023A22Rik, Mmp7, Rasgrp4, Slc45a1, C1ql2, Mcpt-ps1, Gabra5,
Defb6, 1700013G24Rik, Cox6b2, Itga2b, Anpep, Zmynd12, 4930550C14Rik, Slit1, Il3, Glod5, Ppp1r13b, Actl7b, Myl7, Nr0b1, Asap2, Spns2, Gm10033, Nanog, Ccdc70, Scube3, Kcne4, Hgfac, Zar1, Phgr1, Zfp790,
Matn1, Chrnd, Tac2, U90926, 2810049E08Rik, Tmem52, Plekhs1, 6330415B21Rik, Slc30a1, Engase, Ggt7, Acap3, Tacr1, Ccdc160, Ccdc159, Cldn16, Col13a1, Agt, Nkpd1, Prl4a1, Moxd1, Gsx1, Iqcg, Cryga, Slc39a5,
Tmem196, Reg3g, C430002N11Rik, Ndrg2, Ppy, Amot, Etnk2, Npr2, Klra19, Mrgprb1, Pepd, Irx1, Lrrc36, Sh3gl3, Olfr64, Pou5f1, Dlx6, Dynap, Hcn3, Rtbdn, Prokr2, Tnk2, Kplce, Nup210l, Foxl2os,
Vax2os, Megf10, Them6, Myo3a, Grhl3, Hsd11b2, Apol7a, Atxn7l2, Dagla, Gnat1, Pdgfrl, Aftph, Agrp, Gsdmcl1, 4930431F12Rik, Arfgap3, Zfp873, Gcnt7, Tyms-ps, Tas1r3, Smc1b, 4933416M07Rik, Tmem171, Lipi, Lgalsl,
Ccdc136, Lpin3, Phf21b, Krtap6-7, Retnlb, Fxyd7, Ctrb1, Slc27a3, Rasd1, Slc23a3, Rnft2, Chst8, Ocstamp, Cdhr2, 1700022A21Rik, Gpatch11, Hhipl2, Smr3a, Krt1, Ccl12, Sstr1, Ambp, D430019H16Rik, Vmn1r46, Myo18b,
Ttc29, Serpine1, Twist2, Fkbp9, 1700022A22Rik, Pinlyp, Pax4, Adam21, Wnk3, Barhl2, Ecel1, 4931403G20Rik, Cav3, Asb14, Myo16, Cyp26b1, Spata21, Vwa2, Csn1s2b, Unc5b, Stk33, Ppp1r14d, Fgf18, Prdm8, Vmn1r13,
Gldc, Klrg2, 4930513O06Rik, Zfp9, 1700105P06Rik, Prokr1, Kera, Gm16793, Zfp133-ps, Fbxo15, 4933438K21Rik, Fchsd1, Trim42, Ccdc172, 4930591A17Rik, Lmod2, Tvp23a, 4921539E11Rik, Enthd1, Sned1, B4galnt4, Fgl1, Vstm2l, Or13c7c, Tulp1,
Krt36, Parva, Spaca7, Vgf, Muc5ac, Gm1965, Gm6936, Slc15a1, 8430431K14Rik, Crhbp, Lelp1, Klhl8, Add2, Xkr6, Dph1, Gp6, Gabra6, Lrrc24, Stk32c, Grip2, Drc2, Ankef1, Ttc12, Slc8a3, Ngb,
4933421O10Rik, 4833411C07Rik, Gm4814, Actrt2, 5730522E02Rik, Hsd3b2, Gm8709, Scg3, Tekt2, Slc1a6, 2610027K06Rik, Arrdc5, Tbr1, Cd209g, Psca, Lama1, Tlx1, Pla2g5, Ppp1r27, Acoxl, Lrrc39, 2610203C22Rik, Cacnb3, Kcne5, Akr1c6,
Cdh18, Hoxb13, Agr3, Klhdc2, Acox2, Cdh20, Atp12a, Akr1b8, Cpvl, Moxd2, Cdx2, Gm19619, Hoxd3, Slc25a54, Fgf21, Slc23a1, Gap43, Cst9, Ucn2, Cln8, Zfp773, Lce3c, Olfml3, Mal2, Ankrd2,
Defb45, Otx2, Irs3, Rdh7, Hsd3b5, Actl7a, Enkur, 2410017I17Rik, Cyp4f15, Adam34, Krtdap, 5730420D15Rik, Tmem239, Il25, Fosb, Nmbr, Krtap6-3, Pabpn1l, Hs6st3, C730027H18Rik, 4930597G03Rik, Hoxc10, Pdzk1ip1, Prl8a6, Nat3,
Mep1b, Snph, Trex2, C330022C24Rik, Slc26a1, Serpina5, 4931429P17Rik, Dvl3, Asb9, 4921509O07Rik, Kif26b, Fam47c, Ctsq, Cndp1, Lix1, Gm19434, Mmp1b, Fbxo2, Tnni1, Fzd8, Mybpc3, 4930433N12Rik, Pbld2, Arhgef38, Slc22a29,
Msrb3, Cd69, Efhc2, Epha2, Mbd3l1, Abo, Or11h4, Agtr2, Inhbc, Wif1, Tktl2, Slitrk4, Wnt16, Sntg2, Ccin, Nat8, Gm128, Pcdhb19, Ephx2, Tssk2, Fxyd1, S100a14, AA545190, Fezf1, 4930474H20Rik,
Fut2b, Krtap9-20, Epha8, 4632428C04Rik, Dnajb7, Wnt3, Zmynd10, Trem2, Dyrk3, 6030407O03Rik, Calcr, 4930509K18Rik, A930007I19Rik, Areg, Lrch2, 2410021H03Rik, Bhlha9, Gm19784, Lmx1a, Fam20a, Cabp5, Mup4, Synpr, Nrg1, Lrtm2,
Igll1, Slc26a6, Mgat5b, Spata25, Cygb, Esyt3, Spink10, 2810404M03Rik, Morc1, Stra6, Sost, Mx2, B3gat2, Sval2, Maff, Tmem51, Hoxc9, Hoxd10, Klhdc8b, Atp6v0a4, Tas1r1, Gabrr2, Rpl39l, Lrrc63, Pcdhb1,
Speer8-ps1, Hspa1l, Sez6l, Mrgpra4, Lhfpl5, 4930407I10Rik, Cnn1, Gm19461, F13b, Itgbl1, 4930594C11Rik, Atp1b4, Ctrl, Dio1, Lrrc38, Aspdh, BC048562, 2610028E06Rik, Plcd3, Or55b4, Cachd1, C130026L21Rik, Dnajb4, Duox1, Zfp551,
Apcs, 1700006F04Rik, Col24a1, C6, Fam131c, Lman1l, Usp33, Cyp2c50, Ccdc146, Rnf133, Foxc2, Rec8, A930003A15Rik, 4933405L10Rik, Sv2c, Xkr4, Myot, Zbtb47, Ddi1, 1700006A11Rik, Lrit2, Fimp1, Tmem184a, Ifna2, Gm9054,
Grm3, Tsx, 1110015O18Rik, Tmem140, 4933430H16Rik, Mkrn3, Slc4a9, Adam6a, Guca2b, Msh4, Atp6v1c2, Scn4b, Tmem54, Gabrq, Prss35, Vpreb1a, Strip2, Rragd, Hoxa13, Vwce, Zfp57, 1700054K19Rik, Gpr50, Sertad2, Cyp2b13,
Gstt1, Abat, Col15a1, Ano9, Ctsj, Defb8, Slc9b2, 2810433D01Rik, Slc39a8, 4930519D14Rik, Crisp2, 1700018L02Rik, Krt31, 1810010H24Rik, Prl3c1, Slc5a10, Nlrp4a, Ucn3, Tex35, Tnnt3, Pepf, Upk1a, Slc22a13, Cypt12, Unkl
